Gene set: Mouse liver 6 months vs 26 months GSE20426 aging:375
Species: Mus musculus
Database: Enrichr library Aging Perturbations from GEO
Study: GSE20426
Set type: genes differentially expressed between older and younger samples
Resource: http://www.ncbi.nlm.nih.gov/geo/

Up-regulated or higher (460):
1810013A23Rik, 2010003K11Rik, 2310043M15Rik, 2410006H16Rik, 2700079J08Rik, 4833417J20Rik, 4930480G23Rik, 5730507C01Rik, 9030619P08Rik, Abhd3, Abi3bp, Abracl, Actg2, Acyp2, Adamdec1, Adar, Adcy7, Adgre4, Adipoq, Ahr, AI607873, Aif1, Amd1, Aoc3, Apol11b,
Apol9b, Arrdc2, Arrdc3, Asns, Atp6v0d2, AU020206, AW112010, BC023105, Bcl6, Bgn, Bhlhe40, Blnk, Bst2, C1qa, C1qb, C1qc, C1rb, Cadm4, Calhm6, Capg, Cav1, Ccdc185, Ccl21a, Ccl5, Ccl6,
Ccl8, Ccn2, Ccnd1, Cd14, Cd200, Cd207, Cd24a, Cd300lf, Cd34, Cd48, Cd52, Cd5l, Cd74, Cd79b, Cd9, Cdhr5, Cdk5rap1, Ces1g, Cfd, Chpt1, Cidea, Cidec, Cirbp, Clec4a3, Clec4f,
Clec4n, Clec7a, Clstn3, Cmpk2, Col3a1, Col6a3, Colec12, Cpt1a, Crlf2, Crygn, Csad, Csf1r, Csprs, Ctla2a, Ctla2b, Ctss, Cxcl10, Cxcl13, Cxcl14, Cxcl9, Cxcr4, Cyb561, Cyba, Cybb, Cyp2a5,
Cyp2c37, Cyp2c39, Cyp4f16, Cyp7a1, D17H6S56E-5, Dapl1, Dbp, Dct, Ddx60, Defa24, Degs1l, Dio1, Dipk1a, Dmbt1, Dmrta1, Dmxl2, Dnajc12, Dock10, Dpt, Dram1, Dusp6, Ear12, Efemp1, Efhd2, Egr1,
Ehbp1l1, Eif2ak2, Emilin2, Emp2, Enpp1, Epc2, Exph5, F13a1, F2r, F630007L15Rik, Fabp4, Fam89a, Fcer1g, Fcgr3, Fcgr4, Fgfr1, Fgl2, Filip1l, Fitm1, Fnip2, Fpr2, Fstl1, Fubp3, Fyb1, Gbp10,
Gbp2, Gbp2b, Gbp3, Gbp6, Gbp7, Gbp8, Ggh, Gimap1, Gja4, Glul, GM19651, Gm3579, Gm4354, Gm7334, Gm7969, Gm9706, Gnai1, Gngt2, Gpc1, Gpcpd1, Gpm6a, Gpr65, Gpx3, Grm8, Gsn,
Gvin1, Gvin5, H2-Aa, H2-Ab1, H2-D1, H2-Ea, H2-Eb1, H2-M3, H2-Q6, H2-Q7, H2-T22, H2-T23, H2-T24, H2ac23, Hbb-b2, Hcls1, Herc6, Hexa, Hexb, Hmgb1l, Hnmt, Hpse, Hsf2bp, Icam1, Ier3,
Ifi202b, Ifi203, Ifi204, Ifi209, Ifi211, Ifi27, Ifi27l2a, Ifi27l2b, Ifi44, Ifi44l, Ifi47, Ifih1, Ifit1, Ifit2, Ifit3, Igh-VJ558, Ighg, Ighg1, Ighg2b, Ighv14-2, Igk-V21, Igkv6-15, Igkv6-23, Igkv6-25, Igkv8-30,
Igkv9-120, Iglc2, Iglc3, Igsf6, Igtp, Iigp1, Il2rg, Il33, Ildr2, Irf7, Irf9, Irgm1, Irgm2, Irs1, Isg15, Isg20l2, Isyna1, Itga8, Itgal, Itgb2, Itpripl2, Jchain, Jun, Kcnt2, Kctd12,
Kit, Klhdc7a, Kpna4, L3hypdh, Lgals1, Lgals3, Lgals3bp, Lgmn, LHFP, Lilrb4a, LOC100041885, LOC100048499, LOC100503923, LOC100504837, LOC100505088, LOC100505274, LOC433053, Lpin1, Ltb, Lum, Ly6a, Ly6c1, Ly6d, Ly6e, Lyz1,
Lyz2, Mat2a, Meiob, Mettl14, Mfap1a, Mgp, Mmd2, Mmp2, Mmp3, Mndal, Moxd1, Mpeg1, Ms4a4c, Ms4a4d, Ms4a6b, Ms4a6d, Msn, Mtnr1a, Myl9, Nmi, Mzb1, Naip5, Nat8, Neb, Nfe2,
Nfe2l2, Nfkbie, Nfkbiz, Noct, Nqo1, Oas1a, Oasl1, Oasl2, Obp2a, Ogn, Olfm4, Olfml3, Olig1, Or2ag2b, Orm2, Orm3, Parp10, Parp12, Parp14, Parp9, Pdzrn3, Pfkfb3, Pglyrp2, Phf11d, Pira1,
Pira2, Pirb, Pkib, Pla1a, Pla2g7, Plac8, Plce1, Pld4, Plin4, Plscr1, Plscr2, Pltp, Pmm1, Pou2af1, Ppbp, Ppif, Prnp, Procr, Prom1, Pros1, Prox1, Prtn3, Psmb8, Psmb9, Ptprc,
Rad51b, Raet1a, Rasgef1b, Rbm3, Rbp1, Rdh9, Reg3b, Rexo4, Rhob, Rnf145, Rpp40, Rras, Rrm2, Rsad2, Rtp4, S100a6, S1pr5, Samd9l, Sat1, Sbk1, Cd36, Scd1, Serpina3g, Serpina7, Sp5,
Spp1, Sh3bgrl3, Shisa5, Sirt1, Slc13a3, Slc15a3, Slc16a12, Slc16a7, Slc22a3, Slc25a47, Slc36a4, Slc39a2, Slc3a1, Slc44a2, Slfn8, Slfnlnc, Slpi, Smoc2, Smpd3, Snhg11, Snhg12, Snord116, Snx17, Socs3, Sos2,
Sowahb, Sp3, Srgn, Stat1, Steap4, Stk32a, Sult1c2, Sult1d1, Sult6b1, Tafa2, Tapbp, Tasor, Tbc1d19, Tbc1d4, Tbx3, Tent5a, Tex12, Tff3, Tgfbi, Tgm1, Tgtp1, Thbd, Themis2, Tifa, Timd4,
Tlr1, Tmem176a, Tmsb4x, Tnfsf13, Tnnt2, Treml4, Trim12c, Trim24, Trim25, Trim30a, Trim30d, Trp53inp1, Tsku, Tspan13, Tspan17, Twf2, Tyrobp, Ugt3a1, Upp2, Usp18, Usp2, Vim, Vnn1, Vsig4, Vwf,
Wdr3, Wfdc2, Wwtr1, Zbp1, Zfp268, Zfp810, Zfp90, Zfp979, Zfp991, Zfy2

Down-regulated or lower (139):
- 1110065P20Rik (RIKEN cDNA 1110065P20 gene)
- 1700064N11Rik (RIKEN cDNA 1700064N11 gene)
- 1810019D21Rik (RIKEN cDNA 1810019D21 gene)
- 2700022O18RIK
- 4633401B06Rik (RIKEN cDNA 4633401B06 gene)
- A1cf (APOBEC1 complementation factor)
- Abca8a (ATP-binding cassette, sub-family A member 8a)
- Acot1 (acyl-CoA thioesterase 1)
- Acsm3 (acyl-CoA synthetase medium-chain family member 3)
- Actb (actin, beta)
- Adh6-ps1 (alcohol dehydrogenase 6 (class V), pseudogene 1)
- Afg1l (AFG1 like ATPase)
- Agxt (alanine-glyoxylate aminotransferase)
- AI451250 (expressed sequence AI451250)
- AI662501 (expressed sequence AI662501)
- Angptl8 (angiopoietin-like 8)
- Aox3 (aldehyde oxidase 3)
- Aqp4 (aquaporin 4)
- Aspg (asparaginase)
- BC024137 (cDNA sequence BC024137)
- Ca14 (carbonic anhydrase 14)
- Cd163 (CD163 antigen)
- Cdh1 (cadherin 1)
- Cdpf1 (cysteine rich, DPF motif domain containing 1)
- Cela1 (chymotrypsin-like elastase family, member 1)
- Celsr1 (cadherin, EGF LAG seven-pass G-type receptor 1)
- Chid1 (chitinase domain containing 1)
- Chka (choline kinase alpha)
- Clec2h (C-type lectin domain family 2, member h)
- Cnmd (chondromodulin)
- Col27a1 (collagen, type XXVII, alpha 1)
- Cope (coatomer protein complex, subunit epsilon)
- Creld2 (cysteine-rich with EGF-like domains 2)
- Cry1 (cryptochrome circadian regulator 1)
- Cspg5 (chondroitin sulfate proteoglycan 5)
- Cyp2b10 (cytochrome P450, family 2, subfamily b, polypeptide 10)
- Cyp2c55 (cytochrome P450, family 2, subfamily c, polypeptide 55)
- Cyp2d13 (cytochrome P450, family 2, subfamily d, polypeptide 13)
- Cyp39a1 (cytochrome P450, family 39, subfamily a, polypeptide 1)
- Cyp4a14 (cytochrome P450, family 4, subfamily a, polypeptide 14)
- Cyp4a31 (cytochrome P450, family 4, subfamily a, polypeptide 31)
- D630024D03Rik (RIKEN cDNA D630024D03 gene)
- Dclk3 (doublecortin-like kinase 3)
- Ddc (dopa decarboxylase)
- Derl3 (Der1-like domain family, member 3)
- Dnajb11 (DnaJ heat shock protein family (Hsp40) member B11)
- Dnajb14 (DnaJ heat shock protein family (Hsp40) member B14)
- Dusp1 (dual specificity phosphatase 1)
- Ecm1 (extracellular matrix protein 1)
- Efna1 (ephrin A1)
- Egln3 (egl-9 family hypoxia-inducible factor 3)
- Elovl3 (ELOVL fatty acid elongase 3)
- Epgn (epithelial mitogen)
- Erdr1x (erythroid differentiation regulator 1 x)
- Erp29 (endoplasmic reticulum protein 29)
- Etnppl (ethanolamine phosphate phospholyase)
- Fabp5 (fatty acid binding protein 5, epidermal)
- Fam185a (family with sequence similarity 185, member A)
- G0s2 (G0/G1 switch gene 2)
- G6pc1 (glucose-6-phosphatase catalytic subunit 1)
- Gabrr2 (gamma-aminobutyric acid type A receptor subunit rho 2)
- Gale (galactose-4-epimerase, UDP)
- Gls2 (glutaminase 2 (liver, mitochondrial))
- Gm10923 (predicted gene 10923)
- Gm11149 (predicted gene 11149)
- Gm19696 (predicted gene, 19696)
- Gm20199 (predicted gene, 20199)
- Gm7536 (predicted gene 7536)
- Gmppb (GDP-mannose pyrophosphorylase B)
- Gnat2 (G protein subunit alpha transducin 2)
- Gypc (glycophorin C)
- Hagh (hydroxyacyl glutathione hydrolase)
- Hal (histidine ammonia lyase)
- Hdhd3 (haloacid dehalogenase-like hydrolase domain containing 3)
- Hectd2os (Hectd2, opposite strand)
- Hes6 (hairy and enhancer of split 6)
- Hsd17b6 (hydroxysteroid (17-beta) dehydrogenase 6)
- Hsd3b5 (hydroxy-delta-5-steroid dehydrogenase, 3 beta- and steroid delta-isomerase 5)
- Hsd3b6 (hydroxy-delta-5-steroid dehydrogenase, 3 beta- and steroid delta-isomerase 6)
- Hsph1 (heat shock 105kDa/110kDa protein 1)
- Igfals (insulin-like growth factor binding protein, acid labile subunit)
- Igfbp1 (insulin-like growth factor binding protein 1)
- Inmt (indolethylamine N-methyltransferase)
- Kdm4d (lysine (K)-specific demethylase 4D)
- Keg1 (kidney expressed gene 1)
- Krtcap2 (keratinocyte associated protein 2)
- Kyat1 (kynurenine aminotransferase 1)
- LOC100504348
- Lrat (lecithin-retinol acyltransferase (phosphatidylcholine-retinol-O-acyltransferase))
- Manf (mesencephalic astrocyte-derived neurotrophic factor)
- Map2k6 (mitogen-activated protein kinase kinase 6)
- Gck (glucokinase)
- Mlip (muscular LMNA-interacting protein)
- Morn2 (MORN repeat containing 2)
- Mterf2 (mitochondrial transcription termination factor 2)
- Nfil3 (nuclear factor, interleukin 3, regulated)
- Nme6 (NME/NM23 nucleoside diphosphate kinase 6)
- Nr1i2 (nuclear receptor subfamily 1, group I, member 2)
- Nrep (neuronal regeneration related protein)
- Nucb2 (nucleobindin 2)
- Odc1 (ornithine decarboxylase, structural 1)
- Onecut1 (one cut domain, family member 1)
- Or10a4 (olfactory receptor family 10 subfamily A member 4)
- Pkhd1 (polycystic kidney and hepatic disease 1)
- Pnpla7 (patatin-like phospholipase domain containing 7)
- Polr3g (polymerase (RNA) III (DNA directed) polypeptide G)
- Ppib (peptidylprolyl isomerase B)
- Ppil1 (peptidylprolyl isomerase (cyclophilin)-like 1)
- Pth1r (parathyroid hormone 1 receptor)
- Pycr3 (pyrroline-5-carboxylate reductase 3)
- Retsat (retinol saturase (all trans retinol 13,14 reductase))
- Rpn1 (ribophorin I)
- Saa3 (serum amyloid A 3)
- Sds (serine dehydratase)
- Sco2 (SCO2 cytochrome c oxidase assembly protein)
- Sdf2l1 (stromal cell-derived factor 2-like 1)
- Sec61g (SEC61 translocon subunit gamma)
- Serp1 (stress-associated endoplasmic reticulum protein 1)
- Serpina4-ps1 (serine (or cysteine) peptidase inhibitor, clade A, member 4, pseudogene 1)
- Slc22a7 (solute carrier family 22 (organic anion transporter), member 7)
- Slc25a30 (solute carrier family 25, member 30)
- Slc30a10 (solute carrier family 30, member 10)
- Slc35b1 (solute carrier family 35, member B1)
- Slc39a4 (solute carrier family 39 (zinc transporter), member 4)
- Slc45a3 (solute carrier family 45, member 3)
- Slco1a1 (solute carrier organic anion transporter family, member 1a1)
- Smyd2 (SET and MYND domain containing 2)
- Spsb3 (splA/ryanodine receptor domain and SOCS box containing 3)
- Srm (spermidine synthase)
- Ssr1 (signal sequence receptor, alpha)
- Sucnr1 (succinate receptor 1)
- Syvn1 (synovial apoptosis inhibitor 1, synoviolin)
- Thrsp (thyroid hormone responsive)
- Tmem150a (transmembrane protein 150A)
- Tubb2a (tubulin, beta 2A class IIA)
- Tuft1 (tuftelin 1)
- Uba5 (ubiquitin-like modifier activating enzyme 5)
- Xlr3b (X-linked lymphocyte-regulated 3B)
- Zfp551 (zinc finger protein 551)
